Pentamidine (isethionate)_Hs 766T
Homo sapiens, Harmonizome dataset Tahoe Therapeutics Tahoe 100M Perturbation Atlas

Pentamidine (isethionate) perturbation in Hs 766T cell line (Tahoe Therapeutics)

Set type: drug perturbation
Association: gene-drug perturbation associations by differential expression of gene following drug perturbation
Measurement: gene expression by RNA-seq

Increased expression (100):
TIMP3, B2M, MTSS1, MEF2A, TPT1, HSP90AB1, PLEC, PTMA, KCNK1, RPS8, LAMC2, TMSB4X, RPS3, RPS12, PALM2AKAP2, TPM3, SLC35F3, NAV2, MYH9, CSTB, HLA-E, SPINK5, LMNA, TPM4, SQLE,
PDE4D, HNRNPU, RPL37A, RRBP1, IFI44L, FTL, RPS25, RPS6, KRT6A, SET, CALB1, HSP90B1, RPS27, RPL35A, RPS17, RPL26, BCAR3, RPL23, RPL37, ZRANB2, RPS13, RPS14, RPL36A, IFI6, HNRNPA3,
HSD17B2, IFI27, NPM1, PPP1R15A, SQSTM1, MT2A, PGK1, RPL31, RNF217, PLS3, COL17A1, MEGF6, MCL1, PSMA7, HM13, RPS21, RPS6KA3, CALM2, RPLP2, VIM, ABTB2, OXR1, S100A9, PPARG, TAF15,
EPB41L1, ERGIC1, KISS1, SLK, MT1E, HNRNPA2B1, PODXL, DUSP6, EHBP1L1, TMEM41B, RPS27A, GNPDA1, GNAI3, RPL12, PRPF40A, TNIP1, ANGPTL4, EIF1, AKAP12, RNF220, IFI44, EIF2AK2, CSDE1, CANX, EIF3A

Decreased expression (100):
- GAPDH (glyceraldehyde-3-phosphate dehydrogenase)
- CD55 (CD55 molecule (Cromer blood group))
- MBNL1 (muscleblind like splicing regulator 1)
- ASPH (aspartate beta-hydroxylase)
- INTS6 (integrator complex subunit 6)
- FNDC3B (fibronectin type III domain containing 3B)
- FLNB (filamin B)
- CD44 (CD44 molecule (IN blood group))
- POTEF (POTE ankyrin domain family member F)
- ARHGAP29 (Rho GTPase activating protein 29)
- ITGA2 (integrin subunit alpha 2)
- IGF2 (insulin like growth factor 2)
- CLU (clusterin)
- MBNL2 (muscleblind like splicing regulator 2)
- FOXO1 (forkhead box O1)
- SULF1 (sulfatase 1)
- CYB5R3 (cytochrome b5 reductase 3)
- NDRG1 (N-myc downstream regulated 1)
- PHLDA1 (pleckstrin homology like domain family A member 1)
- GPRC5A (G protein-coupled receptor class C group 5 member A)
- SMAD3 (SMAD family member 3)
- CUL4B (cullin 4B)
- ADAMTS16 (ADAM metallopeptidase with thrombospondin type 1 motif 16)
- KMT2E (lysine methyltransferase 2E (inactive))
- ZC3HAV1 (zinc finger CCCH-type containing, antiviral 1)
- ANKRD28 (ankyrin repeat domain 28)
- CAMK2D (calcium/calmodulin dependent protein kinase II delta)
- FN1 (fibronectin 1)
- DST (dystonin)
- SLC38A2 (solute carrier family 38 member 2)
- CAV1 (caveolin 1)
- STC1 (stanniocalcin 1)
- MAML2 (mastermind like transcriptional coactivator 2)
- H1-0 (H1.0 linker histone)
- NFAT5 (nuclear factor of activated T cells 5)
- ANO6 (anoctamin 6)
- TRIO (trio Rho guanine nucleotide exchange factor)
- NEK7 (NIMA related kinase 7)
- EXT1 (exostosin glycosyltransferase 1)
- MECOM (MDS1 and EVI1 complex locus)
- SLCO4A1 (solute carrier organic anion transporter family member 4A1)
- WASF2 (WASP family member 2)
- ERC2 (ELKS/RAB6-interacting/CAST family member 2)
- LIFR (LIF receptor subunit alpha)
- PALLD (palladin, cytoskeletal associated protein)
- ALDH3A1 (aldehyde dehydrogenase 3 family member A1)
- DOCK5 (dedicator of cytokinesis 5)
- NR3C1 (nuclear receptor subfamily 3 group C member 1)
- SSBP2 (single stranded DNA binding protein 2)
- IGFBP4 (insulin like growth factor binding protein 4)
- MRPS6 (mitochondrial ribosomal protein S6)
- BRIP1 (BRCA1 interacting DNA helicase 1)
- PPDPF (pancreatic progenitor cell differentiation and proliferation factor)
- RBMS1 (RNA binding motif single stranded interacting protein 1)
- AOPEP (aminopeptidase O (putative))
- IL1RAPL1 (interleukin 1 receptor accessory protein like 1)
- TNS4 (tensin 4)
- FNDC3A (fibronectin type III domain containing 3A)
- KLF5 (KLF transcription factor 5)
- HIVEP1 (HIVEP zinc finger 1)
- SERTAD2 (SERTA domain containing 2)
- CHD6 (chromodomain helicase DNA binding protein 6)
- ANLN (anillin, actin binding protein)
- CDK6 (cyclin dependent kinase 6)
- LOC112694756 (uncharaterized LOC112694756)
- ZNF217 (zinc finger protein 217)
- LRRC8C (leucine rich repeat containing 8 VRAC subunit C)
- DPYD (dihydropyrimidine dehydrogenase)
- CDKN2A (cyclin dependent kinase inhibitor 2A)
- TOP2A (DNA topoisomerase II alpha)
- PLAT (plasminogen activator, tissue type)
- ATXN1 (ataxin 1)
- PRELID2 (PRELI domain containing 2)
- SEC31A (SEC31 homolog A, COPII component)
- LNPEP (leucyl and cystinyl aminopeptidase)
- ANKRD33B (ankyrin repeat domain 33B)
- SVIL (supervillin)
- TBC1D5 (TBC1 domain family member 5)
- GNAS (GNAS complex locus)
- SULF2 (sulfatase 2)
- HIVEP2 (HIVEP zinc finger 2)
- VMP1 (vacuole membrane protein 1)
- MUC5AC (mucin 5AC, oligomeric mucus/gel-forming)
- ASH1L (ASH1 like histone lysine methyltransferase)
- PIBF1 (progesterone immunomodulatory binding factor 1)
- ATP1A4 (ATPase Na+/K+ transporting subunit alpha 4)
- DOCK4 (dedicator of cytokinesis 4)
- BHLHE40 (basic helix-loop-helix family member e40)
- SHC1 (SHC adaptor protein 1)
- DUSP4 (dual specificity phosphatase 4)
- ERRFI1 (ERBB receptor feedback inhibitor 1)
- ZNFX1 (zinc finger NFX1-type containing 1)
- MACF1 (microtubule actin crosslinking factor 1)
- NAMPT (nicotinamide phosphoribosyltransferase)
- DYNLRB1 (dynein light chain roadblock-type 1)
- CDK17 (cyclin dependent kinase 17)
- NBEA (neurobeachin)
- ADAM10 (ADAM metallopeptidase domain 10)
- SAMD9 (sterile alpha motif domain containing 9)
- TBC1D8 (TBC1 domain family member 8)
